LJP006 SKBR3 24H-BMS-387032-1.11
Homo sapiens, Enrichr library LINCS L1000 Chem Pert

Set type: genes differentially expressed after treatment with a drug or compound
Resource: https://clue.io/

Up-regulated or higher (123):
- GNAI1 (G protein subunit alpha i1)
- ADD3 (adducin 3)
- CXCL13 (C-X-C motif chemokine ligand 13)
- MXRA5 (matrix remodeling associated 5)
- RETREG1 (reticulophagy regulator 1)
- CST7 (cystatin F)
- JUN (Jun proto-oncogene, AP-1 transcription factor subunit)
- TGFA (transforming growth factor alpha)
- CFLAR (CASP8 and FADD like apoptosis regulator)
- MT1F (metallothionein 1F)
- IGFBP7 (insulin like growth factor binding protein 7)
- MT1H (metallothionein 1H)
- VWA5A (von Willebrand factor A domain containing 5A)
- CCL4 (C-C motif chemokine ligand 4)
- QPRT (quinolinate phosphoribosyltransferase)
- COL1A2 (collagen type I alpha 2 chain)
- MXRA7 (matrix remodeling associated 7)
- IFITM3 (interferon induced transmembrane protein 3)
- TIMP3 (TIMP metallopeptidase inhibitor 3)
- MSN (moesin)
- RGS5 (regulator of G protein signaling 5)
- C1QTNF3 (C1q and TNF related 3)
- COL4A5 (collagen type IV alpha 5 chain)
- SLC39A4 (solute carrier family 39 member 4)
- ATF3 (activating transcription factor 3)
- HGF (hepatocyte growth factor)
- JADE2 (jade family PHD finger 2)
- TENT5A (terminal nucleotidyltransferase 5A)
- ACOT13 (acyl-CoA thioesterase 13)
- FBN1 (fibrillin 1)
- TRA2A (transformer 2 alpha homolog)
- SECISBP2L (SECIS binding protein 2 like)
- NR1D2 (nuclear receptor subfamily 1 group D member 2)
- BEX1 (brain expressed X-linked 1)
- ERBB4 (erb-b2 receptor tyrosine kinase 4)
- CEP350 (centrosomal protein 350)
- IDO1 (indoleamine 2,3-dioxygenase 1)
- NR4A2 (nuclear receptor subfamily 4 group A member 2)
- FST (follistatin)
- PRKACB (protein kinase cAMP-activated catalytic subunit beta)
- ROBO1 (roundabout guidance receptor 1)
- DSP (desmoplakin)
- MT1E (metallothionein 1E)
- HCLS1 (hematopoietic cell-specific Lyn substrate 1)
- MUC1 (mucin 1, cell surface associated)
- GPX3 (glutathione peroxidase 3)
- TSPAN7 (tetraspanin 7)
- FOSB (FosB proto-oncogene, AP-1 transcription factor subunit)
- FHL1 (four and a half LIM domains 1)
- CCL20 (C-C motif chemokine ligand 20)
- IFITM1 (interferon induced transmembrane protein 1)
- PVALB (parvalbumin)
- MFAP5 (microfibril associated protein 5)
- SLC26A2 (solute carrier family 26 member 2)
- ANPEP (alanyl aminopeptidase, membrane)
- FOS (Fos proto-oncogene, AP-1 transcription factor subunit)
- SERPINE2 (serpin family E member 2)
- TNIK (TRAF2 and NCK interacting kinase)
- TRD (T cell receptor delta locus)
- CXCL9 (C-X-C motif chemokine ligand 9)
- FOLR1 (folate receptor alpha)
- CCL5 (C-C motif chemokine ligand 5)
- CCN2 (cellular communication network factor 2)
- DEPTOR (DEP domain containing MTOR interacting protein)
- SIK1 (salt inducible kinase 1)
- NQO2 (N-ribosyldihydronicotinamide:quinone dehydrogenase 2)
- SMYD3 (SET and MYND domain containing 3)
- SRPRA (SRP receptor subunit alpha)
- MEF2C (myocyte enhancer factor 2C)
- CSRP2 (cysteine and glycine rich protein 2)
- CADM1 (cell adhesion molecule 1)
- RBP1 (retinol binding protein 1)
- GATM (glycine amidinotransferase)
- EXPH5 (exophilin 5)
- METRN (meteorin, glial cell differentiation regulator)
- GOLIM4 (golgi integral membrane protein 4)
- ALDH5A1 (aldehyde dehydrogenase 5 family member A1)
- CELF2 (CUGBP Elav-like family member 2)
- PTPRD (protein tyrosine phosphatase receptor type D)
- TRBC1 (T cell receptor beta constant 1)
- LRRC17 (leucine rich repeat containing 17)
- FAM8A1 (family with sequence similarity 8 member A1)
- ZIC1 (Zic family zinc finger 1)
- RCBTB2 (RCC1 and BTB domain containing protein 2)
- PTER (phosphotriesterase related)
- HACD1 (3-hydroxyacyl-CoA dehydratase 1)
- ZNF91 (zinc finger protein 91)
- THBS4 (thrombospondin 4)
- STC1 (stanniocalcin 1)
- PIK3R1 (phosphoinositide-3-kinase regulatory subunit 1)
- DUSP2 (dual specificity phosphatase 2)
- MXI1 (MAX interactor 1, dimerization protein)
- TNFAIP3 (TNF alpha induced protein 3)
- MLLT3 (MLLT3 super elongation complex subunit)
- APPBP2 (amyloid beta precursor protein binding protein 2)
- GPM6B (glycoprotein M6B)
- LOX (lysyl oxidase)
- PLCB1 (phospholipase C beta 1)
- MAOA (monoamine oxidase A)
- NME4 (NME/NM23 nucleoside diphosphate kinase 4)
- SERPINF1 (serpin family F member 1)
- IFITM2 (interferon induced transmembrane protein 2)
- DST (dystonin)
- RBP4 (retinol binding protein 4)
- STK26 (serine/threonine kinase 26)
- IL2RG (interleukin 2 receptor subunit gamma)
- CEP70 (centrosomal protein 70)
- LAMP3 (lysosome associated membrane protein 3)
- IFRD2 (interferon related developmental regulator 2)
- CRYAB (crystallin alpha B)
- FLRT2 (fibronectin leucine rich transmembrane protein 2)
- CAV1 (caveolin 1)
- IGFBP2 (insulin like growth factor binding protein 2)
- TTC3 (tetratricopeptide repeat domain 3)
- CD3D (CD3 delta subunit of T-cell receptor complex)
- TXNIP (thioredoxin interacting protein)
- ITM2C (integral membrane protein 2C)
- EGR1 (early growth response 1)
- COLEC12 (collectin subfamily member 12)
- ITM2A (integral membrane protein 2A)
- KLF9 (KLF transcription factor 9)
- PAM (peptidylglycine alpha-amidating monooxygenase)
- DUSP1 (dual specificity phosphatase 1)

Down-regulated or lower (104):
- ADO (2-aminoethanethiol dioxygenase)
- AHNAK (AHNAK nucleoprotein)
- AKR1B10 (aldo-keto reductase family 1 member B10)
- ALCAM (activated leukocyte cell adhesion molecule)
- ATP1B1 (ATPase Na+/K+ transporting subunit beta 1)
- B4GALT5 (beta-1,4-galactosyltransferase 5)
- BLCAP (BLCAP apoptosis inducing factor)
- BLMH (bleomycin hydrolase)
- CANT1 (calcium activated nucleotidase 1)
- CASC3 (CASC3 exon junction complex subunit)
- CD24 (CD24 molecule)
- CDC20 (cell division cycle 20)
- CDC25B (cell division cycle 25B)
- CDK1 (cyclin dependent kinase 1)
- CEACAM5 (CEA cell adhesion molecule 5)
- CEBPB (CCAAT enhancer binding protein beta)
- CEP15 (centrosomal protein 15)
- CKS1B (CDC28 protein kinase regulatory subunit 1B)
- CLMN (calmin)
- CSE1L (chromosome segregation 1 like)
- CSTF1 (cleavage stimulation factor subunit 1)
- CYP1B1 (cytochrome P450 family 1 subfamily B member 1)
- DAG1 (dystroglycan 1)
- DEGS1 (delta 4-desaturase, sphingolipid 1)
- DNAJB1 (DnaJ heat shock protein family (Hsp40) member B1)
- ELOVL6 (ELOVL fatty acid elongase 6)
- FGFR2 (fibroblast growth factor receptor 2)
- GDI2 (GDP dissociation inhibitor 2)
- HEATR1 (HEAT repeat containing 1)
- HSP90AA1 (heat shock protein 90 alpha family class A member 1)
- HSPA1A (heat shock protein family A (Hsp70) member 1A)
- HSPA8 (heat shock protein family A (Hsp70) member 8)
- HSPH1 (heat shock protein family H (Hsp110) member 1)
- ICMT (isoprenylcysteine carboxyl methyltransferase)
- ILF2 (interleukin enhancer binding factor 2)
- INHBB (inhibin subunit beta B)
- JCHAIN (joining chain of multimeric IgA and IgM)
- JPT2 (Jupiter microtubule associated homolog 2)
- KMO (kynurenine 3-monooxygenase)
- KPNA2 (karyopherin subunit alpha 2)
- KRT15 (keratin 15)
- KRT23 (keratin 23)
- KRT7 (keratin 7)
- LRIG1 (leucine rich repeats and immunoglobulin like domains 1)
- LSM5 (LSM5 homolog, U6 small nuclear RNA and mRNA degradation associated)
- MALT1 (MALT1 paracaspase)
- MARCKS (myristoylated alanine rich protein kinase C substrate)
- MED24 (mediator complex subunit 24)
- MKNK2 (MAPK interacting serine/threonine kinase 2)
- MSL1 (MSL complex subunit 1)
- NET1 (neuroepithelial cell transforming 1)
- NKX3-1 (NK3 homeobox 1)
- NOP56 (NOP56 ribonucleoprotein)
- NOTCH2 (notch receptor 2)
- NPY1R (neuropeptide Y receptor Y1)
- NUCKS1 (nuclear casein kinase and cyclin dependent kinase substrate 1)
- NUP62 (nucleoporin 62)
- OPN3 (opsin 3)
- PCNA (proliferating cell nuclear antigen)
- PHF20 (PHD finger protein 20)
- PLEKHM1 (pleckstrin homology and RUN domain containing M1)
- PNP (purine nucleoside phosphorylase)
- PRSS2 (serine protease 2)
- PSMD3 (proteasome 26S subunit, non-ATPase 3)
- PTPRN2 (protein tyrosine phosphatase receptor type N2)
- RAB11FIP1 (RAB11 family interacting protein 1)
- RAB22A (RAB22A, member RAS oncogene family)
- RAE1 (ribonucleic acid export 1)
- RBM47 (RNA binding motif protein 47)
- RIN2 (Ras and Rab interactor 2)
- RPL27A (ribosomal protein L27a)
- RRM2 (ribonucleotide reductase regulatory subunit M2)
- S100A9 (S100 calcium binding protein A9)
- SCAND1 (SCAN domain containing 1)
- SDC1 (syndecan 1)
- SET (SET nuclear proto-oncogene)
- SLC25A37 (solute carrier family 25 member 37)
- SLC2A1 (solute carrier family 2 member 1)
- SLPI (secretory leukocyte peptidase inhibitor)
- SMC4 (structural maintenance of chromosomes 4)
- SNRPE (small nuclear ribonucleoprotein polypeptide E)
- STAU1 (staufen double-stranded RNA binding protein 1)
- TACSTD2 (tumor associated calcium signal transducer 2)
- TBL2 (transducin beta like 2)
- TFAP2C (transcription factor AP-2 gamma)
- TIMM9 (translocase of inner mitochondrial membrane 9)
- TMEM97 (transmembrane protein 97)
- TOP2A (DNA topoisomerase II alpha)
- TTC39A (tetratricopeptide repeat domain 39A)
- TWF2 (twinfilin actin binding protein 2)
- TXLNA (taxilin alpha)
- TXNRD1 (thioredoxin reductase 1)
- TYMS (thymidylate synthetase)
- UBE2C (ubiquitin conjugating enzyme E2 C)
- UBE2I (ubiquitin conjugating enzyme E2 I)
- UBE3C (ubiquitin protein ligase E3C)
- USP22 (ubiquitin specific peptidase 22)
- VAPB (VAMP associated protein B and C)
- XBP1 (X-box binding protein 1)
- YBX3 (Y-box binding protein 3)
- YWHAB (tyrosine 3-monooxygenase/tryptophan 5-monooxygenase activation protein beta)
- ZMIZ1 (zinc finger MIZ-type containing 1)
- ZNF217 (zinc finger protein 217)
- ZWINT (ZW10 interacting kinetochore protein)
